Gene list: CPC010 PC3 6H-geldanamycin-10.0
Species: Homo sapiens
Database: Enrichr library LINCS L1000 Chem Pert
Set type: genes differentially expressed after treatment with a drug or compound
Resource: https://clue.io/

Up-regulated or higher (109):
- SLC30A10 (solute carrier family 30 member 10)
- PHGDH (phosphoglycerate dehydrogenase)
- DICER1 (dicer 1, ribonuclease III)
- ABHD2 (abhydrolase domain containing 2, acylglycerol lipase)
- POLG2 (DNA polymerase gamma 2, accessory subunit)
- GID8 (GID complex subunit 8 homolog)
- SLC22A1 (solute carrier family 22 member 1)
- ACKR5 (atypical chemokine receptor 5)
- PRX (periaxin)
- PDE4DIP (phosphodiesterase 4D interacting protein)
- CRTAP (cartilage associated protein)
- ERC2 (ELKS/RAB6-interacting/CAST family member 2)
- HSP90B1 (heat shock protein 90 beta family member 1)
- HSPH1 (heat shock protein family H (Hsp110) member 1)
- IPO9 (importin 9)
- BRD3OS (BRD3 opposite strand)
- G6PC2 (glucose-6-phosphatase catalytic subunit 2)
- MAPKAPK5-AS1 (MAPKAPK5 antisense RNA 1)
- PLXDC1 (plexin domain containing 1)
- RPL18 (ribosomal protein L18)
- EPAS1 (endothelial PAS domain protein 1)
- ERLIN1 (ER lipid raft associated 1)
- PPP1R14B (protein phosphatase 1 regulatory inhibitor subunit 14B)
- TBC1D1 (TBC1 domain family member 1)
- PKLR (pyruvate kinase L/R)
- DVL1 (dishevelled segment polarity protein 1)
- C1orf56 (chromosome 1 open reading frame 56)
- SLC38A7 (solute carrier family 38 member 7)
- SLC35E2A (solute carrier family 35 member E2A (pseudogene))
- CFHR4 (complement factor H related 4)
- SOX11 (SRY-box transcription factor 11)
- STIMATE (STIM activating enhancer)
- CRTC3 (CREB regulated transcription coactivator 3)
- MELK (maternal embryonic leucine zipper kinase)
- C5 (complement C5)
- PLVAP (plasmalemma vesicle associated protein)
- AK2 (adenylate kinase 2)
- KRT5 (keratin 5)
- SPPL2B (signal peptide peptidase like 2B)
- PLSCR4 (phospholipid scramblase 4)
- FRS3 (fibroblast growth factor receptor substrate 3)
- FGA (fibrinogen alpha chain)
- CFAP410 (cilia and flagella associated protein 410)
- RITA1 (RBPJ interacting and tubulin associated 1)
- CRY2 (cryptochrome circadian regulator 2)
- PLS1 (plastin 1)
- IDUA (alpha-L-iduronidase)
- SSTR3 (somatostatin receptor 3)
- RIMS2 (regulating synaptic membrane exocytosis 2)
- RFPL2 (ret finger protein like 2)
- CDHR1 (cadherin related family member 1)
- SIKE1 (suppressor of IKBKE 1)
- POLR3F (RNA polymerase III subunit F)
- ATP11B (ATPase phospholipid transporting 11B (putative))
- SNAPC3 (small nuclear RNA activating complex polypeptide 3)
- SQLE (squalene epoxidase)
- SLC22A5 (solute carrier family 22 member 5)
- POP5 (POP5 ribonuclease P/MRP subunit)
- AURKA (aurora kinase A)
- SRGN (serglycin)
- RNASEH2A (ribonuclease H2 subunit A)
- SPINK2 (serine peptidase inhibitor Kazal type 2)
- SERPINB13 (serpin family B member 13)
- OSER1 (oxidative stress responsive serine rich 1)
- PLSCR2 (phospholipid scramblase 2)
- ACTN2 (actinin alpha 2)
- ATP2C1 (ATPase secretory pathway Ca2+ transporting 1)
- GNAQ (G protein subunit alpha q)
- SNX6 (sorting nexin 6)
- PODXL (podocalyxin like)
- IGHM (immunoglobulin heavy constant mu)
- SLC17A2 (solute carrier family 17 member 2)
- SRPK3 (SRSF protein kinase 3)
- AMPH (amphiphysin)
- JUN (Jun proto-oncogene, AP-1 transcription factor subunit)
- NREP (neuronal regeneration related protein)
- GDI2 (GDP dissociation inhibitor 2)
- NQO2 (N-ribosyldihydronicotinamide:quinone dehydrogenase 2)
- SLC3A2 (solute carrier family 3 member 2)
- SERPINB3 (serpin family B member 3)
- DNAH9 (dynein axonemal heavy chain 9)
- EID1 (EP300 interacting inhibitor of differentiation 1)
- SLC29A1 (solute carrier family 29 member 1 (Augustine blood group))
- GADD45A (growth arrest and DNA damage inducible alpha)
- HSD17B11 (hydroxysteroid 17-beta dehydrogenase 11)
- SPN (sialophorin)
- VEGFA (vascular endothelial growth factor A)
- PTK2B (protein tyrosine kinase 2 beta)
- SRC (SRC proto-oncogene, non-receptor tyrosine kinase)
- RFX1 (regulatory factor X1)
- CCL25 (C-C motif chemokine ligand 25)
- MAN2B1 (mannosidase alpha class 2B member 1)
- SMARCD2 (SWI/SNF related BAF chromatin remodeling complex subunit D2)
- SASH3 (SAM and SH3 domain containing 3)
- HBB (hemoglobin subunit beta)
- POLR2J (RNA polymerase II subunit J)
- ZNF586 (zinc finger protein 586)
- CHST5 (carbohydrate sulfotransferase 5)
- SOD2 (superoxide dismutase 2)
- SLC38A6 (solute carrier family 38 member 6)
- EPN2 (epsin 2)
- FERRY3 (FERRY endosomal RAB5 effector complex subunit 3)
- CLN5 (CLN5 lysosomal BMP synthase)
- CNTN1 (contactin 1)
- PRB1 (proline rich protein BstNI subfamily 1)
- MARS1 (methionyl-tRNA synthetase 1)
- PLXNB1 (plexin B1)
- PLXNA1 (plexin A1)
- ENSA (endosulfine alpha)

Down-regulated or lower (20):
- TMCO1 (transmembrane and coiled-coil domains 1)
- KRT31 (keratin 31)
- IGFBP1 (insulin like growth factor binding protein 1)
- CEP85 (centrosomal protein 85)
- APC2 (APC regulator of Wnt signaling pathway 2)
- ARHGAP22 (Rho GTPase activating protein 22)
- GALNT10 (polypeptide N-acetylgalactosaminyltransferase 10)
- BBIP1 (BBSome interacting protein 1)
- FAM149B1 (family with sequence similarity 149 member B1)
- BDH2 (3-hydroxybutyrate dehydrogenase 2)
- CDH2 (cadherin 2)
- SESN1 (sestrin 1)
- CDK16 (cyclin dependent kinase 16)
- ARID5B (AT-rich interaction domain 5B)
- CARMIL1 (capping protein regulator and myosin 1 linker 1)
- CLN3 (CLN3 lysosomal/endosomal transmembrane protein, battenin)
- RUVBL1 (RuvB like AAA ATPase 1)
- HUS1 (HUS1 checkpoint clamp component)
- BLCAP (BLCAP apoptosis inducing factor)
- ATF1 (activating transcription factor 1)
